# EWP-815

Organism: Homo sapiens
Source: Harmonizome dataset DeepCoverMOA Drug Mechanisms of Action
Set type: drug perturbation
Association: gene-small molecule associations by differential expression of gene following small molecule perturbation
Measurement: protein expression by mass spectrometry

High expression (100):
- MT1F (metallothionein 1F)
- VCF1 (VCP nuclear cofactor family member 1)
- NEB (nebulin)
- NAGS (N-acetylglutamate synthase)
- JUN (Jun proto-oncogene, AP-1 transcription factor subunit)
- MT1X (metallothionein 1X)
- C1QTNF3 (C1q and TNF related 3)
- SNAI1 (snail family transcriptional repressor 1)
- TNNC2 (troponin C2, fast skeletal type)
- HMOX1 (heme oxygenase 1)
- TNFSF9 (TNF superfamily member 9)
- MT1E (metallothionein 1E)
- ATF3 (activating transcription factor 3)
- SMPD1 (sphingomyelin phosphodiesterase 1)
- MIEN1 (migration and invasion enhancer 1)
- GON7 (GON7 subunit of KEOPS complex)
- CCN2 (cellular communication network factor 2)
- ZNF273 (zinc finger protein 273)
- BAG3 (BAG cochaperone 3)
- USP18 (ubiquitin specific peptidase 18)
- CYP27B1 (cytochrome P450 family 27 subfamily B member 1)
- GFOD1 (Gfo/Idh/MocA-like oxidoreductase domain containing 1)
- NEU3 (neuraminidase 3)
- ASB13 (ankyrin repeat and SOCS box containing 13)
- IFRD1 (interferon related developmental regulator 1)
- SESN2 (sestrin 2)
- MISP3 (MISP family member 3)
- DNAH1 (dynein axonemal heavy chain 1)
- AZIN1 (antizyme inhibitor 1)
- CCDC66 (coiled-coil domain containing 66)
- NR4A1 (nuclear receptor subfamily 4 group A member 1)
- HSPA6 (heat shock protein family A (Hsp70) member 6)
- CCDC158 (coiled-coil domain containing 158)
- NR4A2 (nuclear receptor subfamily 4 group A member 2)
- C7 (complement C7)
- CLTA (clathrin light chain A)
- MLH3 (mutL homolog 3)
- UBXN2A (UBX domain protein 2A)
- UBQLN1 (ubiquilin 1)
- MAP3K9 (mitogen-activated protein kinase kinase kinase 9)
- TPGS2 (tubulin polyglutamylase complex subunit 2)
- HMGN3 (high mobility group nucleosomal binding domain 3)
- DOHH (deoxyhypusine hydroxylase)
- RBM48 (RNA binding motif protein 48)
- MYL6 (myosin light chain 6)
- PLEK (pleckstrin)
- CKM (creatine kinase, M-type)
- CSTF2 (cleavage stimulation factor subunit 2)
- TNNI3 (troponin I3, cardiac type)
- NUCB1 (nucleobindin 1)
- UQCRH (ubiquinol-cytochrome c reductase hinge protein)
- MCFD2 (multiple coagulation factor deficiency 2, ER cargo receptor complex subunit)
- RAD23A (RAD23 nucleotide excision repair protein A)
- FAM219A (family with sequence similarity 219 member A)
- MT1L (metallothionein 1L (pseudogene))
- UBQLN2 (ubiquilin 2)
- FAM241B (family with sequence similarity 241 member B)
- WSB2 (WD repeat and SOCS box containing 2)
- NIPA1 (NIPA magnesium transporter 1)
- CLU (clusterin)
- HSD11B2 (hydroxysteroid 11-beta dehydrogenase 2)
- SRSF8 (serine and arginine rich splicing factor 8)
- FBXO46 (F-box protein 46)
- CCPG1 (cell cycle progression 1)
- HM13 (histocompatibility minor 13)
- BRWD3 (bromodomain and WD repeat domain containing 3)
- ARG2 (arginase 2)
- MARCHF7 (membrane associated ring-CH-type finger 7)
- F2 (coagulation factor II, thrombin)
- TIMP3 (TIMP metallopeptidase inhibitor 3)
- SLC25A44 (solute carrier family 25 member 44)
- CBR1 (carbonyl reductase 1)
- BCAS2 (BCAS2 pre-mRNA processing factor)
- KCTD12 (potassium channel tetramerization domain containing 12)
- SOD1 (superoxide dismutase 1)
- CCDC57 (coiled-coil domain containing 57)
- COMMD9 (COMM domain containing 9)
- JMJD4 (jumonji domain containing 4)
- VTN (vitronectin)
- NUP62 (nucleoporin 62)
- VMA12 (vacuolar ATPase assembly factor VMA12)
- RND3 (Rho family GTPase 3)
- SLC43A3 (solute carrier family 43 member 3)
- BOLA1 (bolA family member 1)
- MT2A (metallothionein 2A)
- CLK1 (CDC like kinase 1)
- RIOX1 (ribosomal oxygenase 1)
- MYO15B (myosin XVB)
- JAK2 (Janus kinase 2)
- ADCY7 (adenylate cyclase 7)
- THBS1 (thrombospondin 1)
- RNASE4 (ribonuclease A family member 4)
- HYPK (huntingtin interacting protein K)
- H1-5 (H1.5 linker histone, cluster member)
- ADIRF (adipogenesis regulatory factor)
- MXRA7 (matrix remodeling associated 7)
- MED10 (mediator complex subunit 10)
- CHCHD4 (coiled-coil-helix-coiled-coil-helix domain containing 4)
- AMOTL2 (angiomotin like 2)
- H1-4 (H1.4 linker histone, cluster member)

Low expression (100):
CELSR3 SAXO6 CCDC112 INO80D MT-ATP6 AZGP1 DST DENND4B TFAP2C LRP10 DENND2B SFR1 IL17RA RNF223 RFX7 CSGALNACT2 FSTL1 GUCD1 YIPF1 TFAP2E B2M HSPA1L ADCY5 RAB37 DNM1
IER3IP1 ZNF600 BCO2 ANKS6 IFITM3 RNF41 AAMDC MYH15 ZNF77 DPYSL2 B9D1 LYRM1 STOML1 NMNAT3 DNAL4 MRC2 SELENOM AREL1 SPINT2 NADK SPATA2 PAFAH1B2 WNK2 FRMPD1 CRELD1
BCL3 SELENOW TMEM9 AFG1L ZG16B HLA-B IL17RB ZNF524 ADAM22 H3C1 CLGN ALPK3 SS18L1 MFAP3 AGTPBP1 RFX3 SIGMAR1 ARHGEF35 BAIAP2 NDUFA3 PRNP KRT222 MBOAT2 MSRB2 NEMP2
RINL HS3ST1 CYBA COMTD1 PROS1 ARL2BP NDUFB11 SLC12A4 SELENOI CTSV TSEN15 GABARAPL1 ZBED6 LTBR TYSND1 RBP7 SOX13 MFHAS1 FBXO44 TMEM106B CERS4 MTHFD2L ABTB1 ATP6V0D1 ANKRD13D

Link: https://pubchem.ncbi.nlm.nih.gov/compound/30054
